Darinaparsin_SW 900
Homo sapiens, Harmonizome dataset Tahoe Therapeutics Tahoe 100M Perturbation Atlas

Darinaparsin perturbation in SW 900 cell line (Tahoe Therapeutics)

Set type: drug perturbation
Association: gene-drug perturbation associations by differential expression of gene following drug perturbation
Measurement: gene expression by RNA-seq

Increased expression (100):
- HSP90B1 (heat shock protein 90 beta family member 1)
- HSP90AA1 (heat shock protein 90 alpha family class A member 1)
- AKAP12 (A-kinase anchoring protein 12)
- PTMA (prothymosin alpha)
- ENO1 (enolase 1)
- HSPA5 (heat shock protein family A (Hsp70) member 5)
- ASPH (aspartate beta-hydroxylase)
- VIM (vimentin)
- PLIN2 (perilipin 2)
- FTL (ferritin light chain)
- GBE1 (1,4-alpha-glucan branching enzyme 1)
- TMSB10 (thymosin beta 10)
- MT2A (metallothionein 2A)
- ENO2 (enolase 2)
- PPP1R15A (protein phosphatase 1 regulatory subunit 15A)
- RPL37A (ribosomal protein L37a)
- HSP90AB1 (heat shock protein 90 alpha family class B member 1)
- KCNMA1 (potassium calcium-activated channel subfamily M alpha 1)
- PLOD2 (procollagen-lysine,2-oxoglutarate 5-dioxygenase 2)
- MYH9 (myosin heavy chain 9)
- ERRFI1 (ERBB receptor feedback inhibitor 1)
- RPS12 (ribosomal protein S12)
- NDRG1 (N-myc downstream regulated 1)
- PITPNC1 (phosphatidylinositol transfer protein cytoplasmic 1)
- ATP1B1 (ATPase Na+/K+ transporting subunit beta 1)
- RPS8 (ribosomal protein S8)
- RPL26 (ribosomal protein L26)
- ANGPTL4 (angiopoietin like 4)
- STC2 (stanniocalcin 2)
- PDIA3 (protein disulfide isomerase family A member 3)
- TPT1 (tumor protein, translationally-controlled 1)
- ACTG1 (actin gamma 1)
- IFI27 (interferon alpha inducible protein 27)
- RPL9 (ribosomal protein L9)
- RPS6 (ribosomal protein S6)
- SRRM2 (serine/arginine repetitive matrix 2)
- B2M (beta-2-microglobulin)
- MRPS6 (mitochondrial ribosomal protein S6)
- RPL31 (ribosomal protein L31)
- RPS3 (ribosomal protein S3)
- EGFR (epidermal growth factor receptor)
- RACK1 (receptor for activated C kinase 1)
- PLEC (plectin)
- IGFBP3 (insulin like growth factor binding protein 3)
- S100A9 (S100 calcium binding protein A9)
- HSPA1A (heat shock protein family A (Hsp70) member 1A)
- LRRFIP1 (LRR binding FLII interacting protein 1)
- TMED9 (transmembrane p24 trafficking protein 9)
- DUSP6 (dual specificity phosphatase 6)
- HIPK2 (homeodomain interacting protein kinase 2)
- HYOU1 (hypoxia up-regulated 1)
- RPS27 (ribosomal protein S27)
- PDIA4 (protein disulfide isomerase family A member 4)
- BNIP3 (BCL2 interacting protein 3)
- S100A6 (S100 calcium binding protein A6)
- TPM3 (tropomyosin 3)
- SOX4 (SRY-box transcription factor 4)
- ITGA2 (integrin subunit alpha 2)
- RAD51B (RAD51 paralog B)
- APLP2 (amyloid beta precursor like protein 2)
- IFI6 (interferon alpha inducible protein 6)
- HM13 (histocompatibility minor 13)
- STC1 (stanniocalcin 1)
- TM4SF1 (transmembrane 4 L six family member 1)
- POTEF (POTE ankyrin domain family member F)
- LIMCH1 (LIM and calponin homology domains 1)
- DNAJB1 (DnaJ heat shock protein family (Hsp40) member B1)
- APBB2 (amyloid beta precursor protein binding family B member 2)
- P4HB (prolyl 4-hydroxylase subunit beta)
- LAMB3 (laminin subunit beta 3)
- FLNB (filamin B)
- HILPDA (hypoxia inducible lipid droplet associated)
- SLC38A2 (solute carrier family 38 member 2)
- VEGFA (vascular endothelial growth factor A)
- ATP2B1 (ATPase plasma membrane Ca2+ transporting 1)
- HERC4 (HECT and RLD domain containing E3 ubiquitin protein ligase 4)
- CALR (calreticulin)
- HIVEP2 (HIVEP zinc finger 2)
- TPI1 (triosephosphate isomerase 1)
- RPS19 (ribosomal protein S19)
- IFI16 (interferon gamma inducible protein 16)
- MCL1 (MCL1 apoptosis regulator, BCL2 family member)
- LMO7 (LIM domain 7)
- RPS27A (ribosomal protein S27a)
- SERPINE2 (serpin family E member 2)
- BRD2 (bromodomain containing 2)
- NPM1 (nucleophosmin 1)
- BNIP3L (BCL2 interacting protein 3 like)
- RPL37 (ribosomal protein L37)
- MACF1 (microtubule actin crosslinking factor 1)
- ZFP36L1 (ZFP36 like 1 zinc finger CCCH-type)
- PALLD (palladin, cytoskeletal associated protein)
- EIF5B (eukaryotic translation initiation factor 5B)
- CALM1 (calmodulin 1)
- HSPA8 (heat shock protein family A (Hsp70) member 8)
- MTDH (metadherin)
- GOLGB1 (golgin B1)
- RPLP2 (ribosomal protein lateral stalk subunit P2)
- KTN1 (kinectin 1)
- MYL6 (myosin light chain 6)

Decreased expression (100):
- GAPDH (glyceraldehyde-3-phosphate dehydrogenase)
- PTGS2 (prostaglandin-endoperoxide synthase 2)
- NAMPT (nicotinamide phosphoribosyltransferase)
- NRG1 (neuregulin 1)
- FN1 (fibronectin 1)
- CYP1B1 (cytochrome P450 family 1 subfamily B member 1)
- GLIS3 (GLIS family zinc finger 3)
- FTH1 (ferritin heavy chain 1)
- HIF1A (hypoxia inducible factor 1 subunit alpha)
- RBPJ (recombination signal binding protein for immunoglobulin kappa J region)
- RICTOR (RPTOR independent companion of MTOR complex 2)
- RBM39 (RNA binding motif protein 39)
- WAC (WW domain containing adaptor with coiled-coil)
- RUNX2 (RUNX family transcription factor 2)
- DENND5B (DENN domain containing 5B)
- SMURF2 (SMAD specific E3 ubiquitin protein ligase 2)
- LCORL (ligand dependent nuclear receptor corepressor like)
- TBL1XR1 (TBL1X/Y related 1)
- AHR (aryl hydrocarbon receptor)
- SYT1 (synaptotagmin 1)
- TMEM156 (transmembrane protein 156)
- CDH11 (cadherin 11)
- MARCHF6 (membrane associated ring-CH-type finger 6)
- RAB1A (RAB1A, member RAS oncogene family)
- SSBP2 (single stranded DNA binding protein 2)
- YBX3 (Y-box binding protein 3)
- OGA (O-GlcNAcase)
- MBD5 (methyl-CpG binding domain protein 5)
- HELZ (helicase with zinc finger)
- RAD21 (RAD21 cohesin complex component)
- QKI (QKI, KH domain containing RNA binding)
- NEK7 (NIMA related kinase 7)
- GPCPD1 (glycerophosphocholine phosphodiesterase 1)
- EWSR1 (EWS RNA binding protein 1)
- PLEKHA5 (pleckstrin homology domain containing A5)
- TXNIP (thioredoxin interacting protein)
- KMT2C (lysine methyltransferase 2C)
- PTK2 (protein tyrosine kinase 2)
- PLCB1 (phospholipase C beta 1)
- KDM5B (lysine demethylase 5B)
- SPAG9 (sperm associated antigen 9)
- ZFAND3 (zinc finger AN1-type containing 3)
- ETNK1 (ethanolamine kinase 1)
- AOPEP (aminopeptidase O (putative))
- FNBP1 (formin binding protein 1)
- RLF (RLF zinc finger)
- RHEB (Ras homolog, mTORC1 binding)
- RNF145 (ring finger protein 145)
- GOLT1B (golgi transport 1B)
- BIRC6 (baculoviral IAP repeat containing 6)
- ERO1A (endoplasmic reticulum oxidoreductase 1 alpha)
- HNRNPU (heterogeneous nuclear ribonucleoprotein U)
- NCOA7 (nuclear receptor coactivator 7)
- USP3 (ubiquitin specific peptidase 3)
- SOD2 (superoxide dismutase 2)
- MAP3K2 (mitogen-activated protein kinase kinase kinase 2)
- ACSL3 (acyl-CoA synthetase long chain family member 3)
- PUM2 (pumilio RNA binding family member 2)
- COPA (coat protein complex I subunit alpha)
- PDE4D (phosphodiesterase 4D)
- MNAT1 (MNAT1 component of CDK activating kinase)
- DPYD (dihydropyrimidine dehydrogenase)
- MIS18BP1 (MIS18 binding protein 1)
- WDR45B (WD repeat domain 45B)
- B4GALT5 (beta-1,4-galactosyltransferase 5)
- TTC28 (tetratricopeptide repeat domain 28)
- RAB3GAP1 (RAB3 GTPase activating protein catalytic subunit 1)
- ZMYM2 (zinc finger MYM-type containing 2)
- POLR2A (RNA polymerase II subunit A)
- SOS1 (SOS Ras/Rac guanine nucleotide exchange factor 1)
- CDC73 (cell division cycle 73)
- NPEPPS (aminopeptidase puromycin sensitive)
- BRAF (B-Raf proto-oncogene, serine/threonine kinase)
- BHLHE40 (basic helix-loop-helix family member e40)
- EPS8 (EGFR pathway substrate 8, signaling adaptor)
- TNS3 (tensin 3)
- FNDC3B (fibronectin type III domain containing 3B)
- ETV6 (ETS variant transcription factor 6)
- OSMR (oncostatin M receptor)
- PSME4 (proteasome activator subunit 4)
- ARHGAP12 (Rho GTPase activating protein 12)
- PARD3 (par-3 family cell polarity regulator)
- COG5 (component of oligomeric golgi complex 5)
- MBNL1 (muscleblind like splicing regulator 1)
- PELI1 (pellino E3 ubiquitin protein ligase 1)
- CNOT2 (CCR4-NOT transcription complex subunit 2)
- RERE (arginine-glutamic acid dipeptide repeats)
- DNAH5 (dynein axonemal heavy chain 5)
- OSBPL8 (oxysterol binding protein like 8)
- ANKRD28 (ankyrin repeat domain 28)
- SIPA1L1 (signal induced proliferation associated 1 like 1)
- PPP2R2A (protein phosphatase 2 regulatory subunit Balpha)
- ARIH1 (ariadne RBR E3 ubiquitin protein ligase 1)
- TXNRD1 (thioredoxin reductase 1)
- TENT2 (terminal nucleotidyltransferase 2)
- SEC23A (SEC23 homolog A, COPII component)
- UBE2K (ubiquitin conjugating enzyme E2 K)
- ARID4B (AT-rich interaction domain 4B)
- TFG (trafficking from ER to golgi regulator)
- NUP58 (nucleoporin 58)
